# CPC011 VCAP 24H-artesunate-10.0

Organism: Homo sapiens
Source: Enrichr library LINCS L1000 Chem Pert
Set type: genes differentially expressed after treatment with a drug or compound
Resource: https://clue.io/

Up-regulated or higher (95):
ACTL7A, ADAM10, ADCY2, ADD3, ADH5, ADRA2A, AGXT, AK2, AKT1, AMACR, ANP32A, AP3S2, APEH, ARHGAP35, ARID5A, ASMT, ASRGL1, ATP2B1, BABAM1, BCR, BIRC5, BRD3OS, C2CD5, C5, CABP5,
CBLL1, CCL25, CD40, CD53, CD55, CD7, CDHR1, CDKN2D, CEP135, CHRNA9, CHRNG, CLN5, COL8A2, COX7A2, COX7B, CPA4, CPD, CROCC, CTF1, CTRB2, CYLC1, CYP2A6, CYP2J2, CYP2W1, DCAF10,
DNAH9, DRD2, DYNC1LI2, DYNC2LI1, EBNA1BP2, EMX1, ERLIN1, FADS1, FBXO9, FER, FERRY3, FOXO4, GAR1, GREM2, GRID2, GYS1, HEY1, HSD17B11, IDUA, INVS, JUN, KIFC3, KRTAP2-4, LSM14A, MAIP1,
MARS1, MNAT1, MVB12B, NOP14-AS1, NRG1, OXA1L, PPARG, PPP1R14B, PPP6R1, RBM15B, RNF34, RRP8, SLC19A4P, SLC27A3, SNCA, STX1A, STXBP2, TRIM13, UNC93B1, VIPAS39

Down-regulated or lower (64):
NOTCH1, BCL6, AHCYL2, CD84, DDX5, H2AC6, ATP2A3, CNOT4, CCDC144A, TGFBR2, AMH, HLA-DRB6, CCND3, MELK, DAG1, BSPRY, AKR1C3, CENPC, AKR1C1, AMD1, ALOX12, PLS1, DSN1, TIMM9, GUCY1A2,
GPX7, CACYBP, P2RY13, P4HA2, CCL5, CHRNA4, HMBS, CRYBB1, ARL1, APOE, CYP2C9, PLEKHH3, PTPRC, SACK1E, EED, C6orf62, PRPF18, DSG2, ASPH, UBE2L6, MSH6, CYP3A4, EIF4EBP1, ALOX12B, CDC16,
ATP6V1D, EML3, CMA1, ARAP3, ADGRE3, IFFO1, ZNF586, FXYD5, C7, FXYD3, IGHM, FOLH1, HSPH1, ADGRA2
